Set: CPC006 SW620 6H-BRD-A31107743-0.09
Species: Homo sapiens
Database: Enrichr library LINCS L1000 Chem Pert
Set type: genes differentially expressed after treatment with a drug or compound
Resource: https://clue.io/

Up-regulated or higher (54):
- H4C4 (H4 clustered histone 4)
- CDC5L (cell division cycle 5 like)
- FAM184A (family with sequence similarity 184 member A)
- ALDH9A1 (aldehyde dehydrogenase 9 family member A1)
- CLPX (caseinolytic mitochondrial matrix peptidase chaperone subunit X)
- ADH5 (alcohol dehydrogenase 5 (class III), chi polypeptide)
- MAIP1 (matrix AAA peptidase interacting protein 1)
- DSG2 (desmoglein 2)
- CLEC1B (C-type lectin domain family 1 member B)
- ITCH (itchy E3 ubiquitin protein ligase)
- B4GALT1 (beta-1,4-galactosyltransferase 1)
- ADCY2 (adenylate cyclase 2)
- RAI14 (retinoic acid induced 14)
- GEMIN4 (gem nuclear organelle associated protein 4)
- AKR1C3 (aldo-keto reductase family 1 member C3)
- FEZ2 (fasciculation and elongation protein zeta 2)
- NAXD (NAD(P)HX dehydratase)
- EBP (EBP cholestenol delta-isomerase)
- AKR1C2 (aldo-keto reductase family 1 member C2)
- C5 (complement C5)
- P2RY2 (purinergic receptor P2Y2)
- CDH3 (cadherin 3)
- GDI2 (GDP dissociation inhibitor 2)
- CDC45 (cell division cycle 45)
- BATF (basic leucine zipper ATF-like transcription factor)
- CDC14B (cell division cycle 14B)
- DUSP7 (dual specificity phosphatase 7)
- EYA2 (EYA transcriptional coactivator and phosphatase 2)
- SLC27A3 (solute carrier family 27 member 3)
- CASKIN2 (CASK interacting protein 2)
- EPS8L2 (EPS8 signaling adaptor L2)
- AKR1C1 (aldo-keto reductase family 1 member C1)
- CHEK1 (checkpoint kinase 1)
- CROCC (ciliary rootlet coiled-coil, rootletin)
- BFAR (bifunctional apoptosis regulator)
- BRME1 (break repair meiotic recombinase recruitment factor 1)
- CTF1 (cardiotrophin 1)
- DNAH3 (dynein axonemal heavy chain 3)
- PARD3 (par-3 family cell polarity regulator)
- CRB1 (crumbs cell polarity complex component 1)
- ASRGL1 (asparaginase and isoaspartyl peptidase 1)
- ALDOA (aldolase, fructose-bisphosphate A)
- RETREG2 (reticulophagy regulator family member 2)
- FNDC4 (fibronectin type III domain containing 4)
- PLXDC1 (plexin domain containing 1)
- NOTCH1 (notch receptor 1)
- XPNPEP2 (X-prolyl aminopeptidase 2)
- SASH3 (SAM and SH3 domain containing 3)
- VEGFA (vascular endothelial growth factor A)
- CBFA2T2 (CBFA2/RUNX1 partner transcriptional co-repressor 2)
- COPS7A (COP9 signalosome subunit 7A)
- XK (X-linked Kx blood group antigen, Kell and VPS13A binding protein)
- ESR1 (estrogen receptor 1)
- CLCN7 (Cl-/H+ antiporter 7)

Down-regulated or lower (31):
- AAGAB (alpha and gamma adaptin binding protein)
- ABCC6 (ATP binding cassette subfamily C member 6)
- ABCC8 (ATP binding cassette subfamily C member 8)
- ABHD2 (abhydrolase domain containing 2, acylglycerol lipase)
- ADAMTS7 (ADAM metallopeptidase with thrombospondin type 1 motif 7)
- ANXA11 (annexin A11)
- APBB2 (amyloid beta precursor protein binding family B member 2)
- ARID4A (AT-rich interaction domain 4A)
- ASIC2 (acid sensing ion channel subunit 2)
- CACNA1I (calcium voltage-gated channel subunit alpha1 I)
- CDH17 (cadherin 17)
- CEP135 (centrosomal protein 135)
- CLDN7 (claudin 7)
- DAXX (death domain associated protein)
- DLX5 (distal-less homeobox 5)
- DNAJB5 (DnaJ heat shock protein family (Hsp40) member B5)
- ELSPBP1 (epididymal sperm binding protein 1)
- FHL1 (four and a half LIM domains 1)
- GAPDH (glyceraldehyde-3-phosphate dehydrogenase)
- IGHM (immunoglobulin heavy constant mu)
- IL13RA1 (interleukin 13 receptor subunit alpha 1)
- ITFG1 (integrin alpha FG-GAP repeat containing 1)
- ITIH4 (inter-alpha-trypsin inhibitor heavy chain 4)
- ITM2B (integral membrane protein 2B)
- KIF14 (kinesin family member 14)
- KIF18B (kinesin family member 18B)
- NRG1 (neuregulin 1)
- OGFOD1 (2-oxoglutarate and iron dependent oxygenase domain containing 1)
- RNMT (RNA guanine-7 methyltransferase)
- TRPV6 (transient receptor potential cation channel subfamily V member 6)
- UBR7 (ubiquitin protein ligase E3 component n-recognin 7)
